# Increased/decreased protein abundance (RPL9A (YGL147C)) in BY4741

Organism: Saccharomyces cerevisiae
Source: BioGRID ORCS
Library: Yeast Editing Library (Kruglyak, 2022) (Cytosine Base Editing-Mediated Gene Perturbation, perturbation, BE3)
Format: Pool, phenotype screen
Genes scored: 4493
Analysis: Log2 Fold Change (L2FC)
Hit criterion: Score.2 (q-Value) < 0.05
Study: Schubert OT (2022), PMID 36326816

Authors screened for genes whose perturbation by a cytosine base editor resulted in modified abundance of a GFP tagged reporter protein (RPL9A (YGL147C))|Authors used FACS to isolate cell populations which very high or very low GFP.|Genes with a significant  negative logfold change show high abundance in low GFP populations compared to high GFP populations suggesting perturbation of the gene results in decreased abundance of the tagged gene.|Genes with a signigicant positive logfold change show high abundance in high GFP populations compared to low GFP populations suggesting perturbation of the hit gene results in increased abundance of the  tagged gene.

Hits (286):
RPA135, TRA1, RPA49, CDC1, LCB2, YDR341C, IFH1, ACC1, RPC40, RRN11, YPR142C, RVB2, PRP43, SAH1, AFG2, DBP2, PCM1, NFS1, CRS1, RRB1, SUA5, YLR140W, ERG12, GDI1, SCH9,
CFD1, DBP7, DBP6, DBP9, OLE1, ARP5, GRC3, ARH1, STT4, VAS1, SEN15, THO2, ARP4, SRP1, RAP1, PRP4, CYS4, GLE2, ERG7, LCB1, RIB4, RPO31, TRM5, CYR1, URA4,
INO80, PET9, CDC43, ILV3, MTR4, SSY1, PUF4, DRS1, SGF11, MAS2, PRS1, UTP15, VAC8, SSQ1, POP1, RRP42, NEO1, RET1, THS1, ACS2, RIB3, CAB2, ARP8, PXR1, MON2,
BRR2, PRP28, RIB5, YER145C-A, FRS2, RVB1, UTP5, TRL1, ILV5, RIA1, SPP2, ILV2, RIX7, MES1, TAD3, JJJ1, NHP2, DIS3, BUD32, PMI40, LOC1, KAP122, NUP49, POP7, TOM1,
RPA190, PKC1, FKS1, ALA1, RPL19B, MSN5, RAD18, ERG20, FAS2, ILS1, UBX2, PFA3, KAP120, SEC27, KOG1, GCD1, FHL1, REB1, CIA1, TFC6, ASA1, RGP1, TOR2, CCT2, YTM1,
MGE1, WRS1, PRP31, CWC24, MET18, EFR3, OCA5, HSP60, THP1, FAS1, ADE13, RTC1, ROX3, RBH1, MCK1, KRR1, RCL1, ERG25, ADO1, PRO2, NOP1, POL3, TIM23, SAM35, TAF7,
RSA4, ERB1, HTS1, GLY1, SSY5, PRP8, UGP1, SEC18, STT3, MAK16, VPS45, VMR1, HCA4, TAF5, PRP5, SHR3, HEM12, ARB1, UBP15, FUN12, GCN5, SAM37, OCA2, CHS1, TAF6,
GCD7, HAS1, ESA1, SPB4, GUA1, CYS3, PBS2, MAS1, PWP2, HFI1, YJU2, GFA1, AMD1, FPR1, RPB5, CHA4, SEN34, RIB1, ILV6, SQT1, SRB8, TAF1, ORM2, ARP9, TIF5,
ACS1, NAN1, TBF1, RHO1, PZF1, CAB1, LMO1, ATM1, IMD4, ATH1, CDC25, MEH1, YPR014C, YBR225W, CDC39, RKI1, RRP4, TIF34, NOP2, GNP1, SBE2, KAP123, BUR6, MOT1, PEX39,
CDC19, DUG2, GLN4, TFG2, EBP2, CWH43, RSM22, ESC1, SMY2, PMR1, BUD13, YME2, HSH155, IRA1, LFT1, MTG1, HSP42, SCW11, LST8, BSC1, YNL198C, PPH22, SOK1, MRPL35, RRD1,
PFK2, EGT2, TCO89, GTT2, ADH1, TPI1, DED1, CCT6, BUL1, BST1, YHR078W, RPC10, PAA1, DOT6, TMN3, NUP145, ADK1, NAP1, VAC14, SOD1, DUF1, APD1, RXT3, ASC1, SIT4,
DEF1, BCY1, SAP155, RPN11, SRD1, SRX1, PTC2, RAD23, SIN3, IRA2, NOP6

Cells: BY4741 (Saccharomyces cerevisiae)
Setup: Timecourse, 9 Hours
Phenotype: protein/peptide accumulation
